# CPC018 A549 24H-cycloheximide-10.0

Organism: Homo sapiens
Source: Enrichr library LINCS L1000 Chem Pert
Set type: genes differentially expressed after treatment with a drug or compound
Resource: https://clue.io/

Up-regulated or higher (109):
HUS1, ALG12, NPR2, NPHS1, BEX4, TAFAZZIN, MAPKAPK5, ACOT9, ID4, AP1S1, DKK3, ALDH7A1, HEMK1, BAIAP2, CCDC6, BTBD8, CCDC59, IL16, AURKA, ARSD, PTGES, NTRK2, PCMT1, CNMD, PRCP,
PPP2R5D, RPS6KA1, C11orf71, PPP6R1, PHKB, NRSN2, ARID4B, ASIC2, TAF6, IL12A, RAB3GAP2, LSM14A, CCND2, JPT2, XK, TCF12, LHFPL6, DPYSL4, POU3F2, CFH, LAMA2, TLE6, DTX2, ACLY, PIN1P1,
CYP51A1, HUNK, AVEN, PPIL2, GAPDH, TBC1D1, KCTD14, GRM5, NRTN, ADCYAP1, PWP1, OGFRL1, RNF34, MAGOHB, FAM149B1, CDH6, HTR5A, ABCF2, CEP85, NPHS2, NR1H2, CDC40, PTPRO, KIF22, COCH,
COPZ1, CHD8, MPP3, ITCH, NPAS2, CYP4A11, KCNH4, SOX4, MGRN1, SIGLEC8, ADAMTS8, DPM2, QKI, OR1D2, HDAC6, AQP1, NALF2, ATXN1, SRCAP, LINC01565, MFNG, NR3C2, SLC5A6, ABCA5, PRPF18,
RPP38, CAPN10, CXCR5, AKR1B1, ARHGAP28, NR3C1, MIF, LMO4, DIMT1

Down-regulated or lower (105):
- CRISP3 (cysteine rich secretory protein 3)
- APBB2 (amyloid beta precursor protein binding family B member 2)
- CDIP1 (cell death inducing p53 target 1)
- CYP2A7P1 (cytochrome P450 family 2 subfamily A member 7 pseudogene 1)
- HADHA (hydroxyacyl-CoA dehydrogenase trifunctional multienzyme complex subunit alpha)
- HSPA1A (heat shock protein family A (Hsp70) member 1A)
- DNPH1 (2'-deoxynucleoside 5'-phosphate N-hydrolase 1)
- CALU (calumenin)
- APOE (apolipoprotein E)
- G3BP2 (G3BP stress granule assembly factor 2)
- CLEC4E (C-type lectin domain family 4 member E)
- FASTKD1 (FASTK mitochondrial RNA regulator 1)
- KNOP1 (lysine rich nucleolar protein 1)
- RITA1 (RBPJ interacting and tubulin associated 1)
- TLE1 (TLE family member 1, transcriptional corepressor)
- HLA-DPA1 (major histocompatibility complex, class II, DP alpha 1)
- CD81 (CD81 molecule)
- RFC2 (replication factor C subunit 2)
- CRK (CRK proto-oncogene, adaptor protein)
- RSU1 (Ras suppressor protein 1)
- ERN1 (endoplasmic reticulum to nucleus signaling 1)
- DPY19L2P2 (DPY19L2 pseudogene 2)
- DST (dystonin)
- CASQ2 (calsequestrin 2)
- ACSL5 (acyl-CoA synthetase long chain family member 5)
- TGFBR2 (transforming growth factor beta receptor 2)
- SEC61A2 (SEC61 translocon subunit alpha 2)
- FRS2 (fibroblast growth factor receptor substrate 2)
- SNTB2 (syntrophin beta 2)
- KIAA0753 (KIAA0753)
- CENPC (centromere protein C)
- MAN2B1 (mannosidase alpha class 2B member 1)
- NMT1 (N-myristoyltransferase 1)
- KXD1 (KxDL motif containing 1)
- FLJ11292
- ARFGEF1 (ARF guanine nucleotide exchange factor 1)
- PSMB10 (proteasome 20S subunit beta 10)
- ANKRD12 (ankyrin repeat domain 12)
- ATXN7L1 (ataxin 7 like 1)
- NUP62 (nucleoporin 62)
- ADH5 (alcohol dehydrogenase 5 (class III), chi polypeptide)
- CDC42 (cell division cycle 42)
- CYP1A1 (cytochrome P450 family 1 subfamily A member 1)
- KCND3 (potassium voltage-gated channel subfamily D member 3)
- HTRA1 (HtrA serine peptidase 1)
- GPATCH8 (G-patch domain containing 8)
- GNAI2 (G protein subunit alpha i2)
- CBLB (Cbl proto-oncogene B)
- ANKRD2 (ankyrin repeat domain 2)
- KLHDC2 (kelch domain containing 2)
- PGRMC1 (progesterone receptor membrane component 1)
- CRB1 (crumbs cell polarity complex component 1)
- CCDC92 (coiled-coil domain containing 92)
- MBNL2 (muscleblind like splicing regulator 2)
- POLB (DNA polymerase beta)
- SIKE1 (suppressor of IKBKE 1)
- USP14 (ubiquitin specific peptidase 14)
- HFE (homeostatic iron regulator)
- CAPN6 (calpain 6)
- NIPSNAP1 (nipsnap homolog 1)
- TENT4A (terminal nucleotidyltransferase 4A)
- PIK3R3 (phosphoinositide-3-kinase regulatory subunit 3)
- HSPH1 (heat shock protein family H (Hsp110) member 1)
- PROS1 (protein S)
- SNCA (synuclein alpha)
- EML3 (EMAP like 3)
- PLXNA1 (plexin A1)
- COPB2 (coat protein complex I subunit beta 2)
- GTF2E2 (general transcription factor IIE subunit 2)
- CALM1 (calmodulin 1)
- DOCK6 (dedicator of cytokinesis 6)
- CLN3 (CLN3 lysosomal/endosomal transmembrane protein, battenin)
- NR2C2 (nuclear receptor subfamily 2 group C member 2)
- ELP4 (elongator acetyltransferase complex subunit 4)
- CFP (complement factor properdin)
- CLASP2 (cytoplasmic linker associated protein 2)
- EP300 (EP300 lysine acetyltransferase)
- G3BP1 (G3BP stress granule assembly factor 1)
- COX7A2L (cytochrome c oxidase subunit 7A2 like)
- DCAF16 (DDB1 and CUL4 associated factor 16)
- ERGIC3 (ERGIC and golgi 3)
- ERAL1 (Era like 12S mitochondrial rRNA chaperone 1)
- PMAIP1 (phorbol-12-myristate-13-acetate-induced protein 1)
- TP53BP1 (tumor protein p53 binding protein 1)
- ATF7IP (activating transcription factor 7 interacting protein)
- CACNA1I (calcium voltage-gated channel subunit alpha1 I)
- CORO2B (coronin 2B)
- TMEM258 (transmembrane protein 258)
- AMZ2 (archaelysin family metallopeptidase 2)
- RRP8 (ribosomal RNA processing 8)
- B3GALT1 (beta-1,3-galactosyltransferase 1)
- PLP1 (proteolipid protein 1)
- DICER1 (dicer 1, ribonuclease III)
- APOOL (apolipoprotein O like)
- CYP2W1 (cytochrome P450 family 2 subfamily W member 1)
- ATP6V1D (ATPase H+ transporting V1 subunit D)
- AP3S2 (adaptor related protein complex 3 subunit sigma 2)
- CASKIN2 (CASK interacting protein 2)
- CFLAR (CASP8 and FADD like apoptosis regulator)
- MELK (maternal embryonic leucine zipper kinase)
- PIN1 (peptidylprolyl cis/trans isomerase, NIMA-interacting 1)
- AMOT (angiomotin)
- DHRS2 (dehydrogenase/reductase 2)
- HSPB6 (heat shock protein family B (small) member 6)
- CSGALNACT2 (chondroitin sulfate N-acetylgalactosaminyltransferase 2)
